Gene list: Retinoic acid_HT-29
Species: Homo sapiens
Database: Harmonizome dataset Tahoe Therapeutics Tahoe 100M Perturbation Atlas
Description: Retinoic acid perturbation in HT-29 cell line (Tahoe Therapeutics)
Set type: drug perturbation
Association: gene-drug perturbation associations by differential expression of gene following drug perturbation
Measurement: gene expression by RNA-seq

Increased expression (100):
LMO7 TNFRSF21 EXT1 FTH1 GPRC5A GAPDH NTN4 HIVEP2 ATXN1 ERRFI1 BCL2L1 SMAD3 NFAT5 PDZD8 ARHGAP29 ABTB2 EPS8 IGF2BP2 ATP2B1 FHL2 SPRED2 DPP4 PITPNC1 PDLIM5 EZR
CTBP2 CCNYL1 RPS8 HSD17B2 TJP1 ZC3HAV1 PELI1 FOXO1 AFF1 SERPINA1 PPP1R15A SPATS2L LCOR GCNT3 ASAP1 KMT2E RPS17 MYO5B FOSB DIAPH1 NEBL UBN2 PRKN FNDC3B RPS3
VCL NEDD4L VEGFA ARHGAP42 NCEH1 MYO1E SLC9D1 TSPAN5 FTL SIK3 TBC1D8 GAREM1 ACSL3 PCCA MBNL2 ADGRG6 ROCK2 TXNRD1 ARHGEF12 PDIA4 SEC31A SLC7A11 PGCKA1 JMY RPS25
KDM6A KTN1 LIMA1 LATS2 EREG HKDC1 DUSP16 UBE2R2 IFIT2 FAM13A RPS13 PDE10A SH3KBP1 ARHGAP23 AREG LPIN2 LURAP1L CLIC5 SGMS2 PICALM ACVR1 GLCCI1 ITPRID2 DNAJC3 DST

Decreased expression (100):
- CYP3A5 (cytochrome P450 family 3 subfamily A member 5)
- AHNAK (AHNAK nucleoprotein)
- SLC45A4 (solute carrier family 45 member 4)
- CD55 (CD55 molecule (Cromer blood group))
- GMDS (GDP-mannose 4,6-dehydratase)
- LAMA4 (laminin subunit alpha 4)
- NDRG1 (N-myc downstream regulated 1)
- DIAPH2 (diaphanous related formin 2)
- ANXA2 (annexin A2)
- KRT8 (keratin 8)
- NAALADL2 (N-acetylated alpha-linked acidic dipeptidase like 2)
- HNRNPA2B1 (heterogeneous nuclear ribonucleoprotein A2/B1)
- SAMD12 (sterile alpha motif domain containing 12)
- DDX5 (DEAD-box helicase 5)
- MYH14 (myosin heavy chain 14)
- KRT20 (keratin 20)
- JUN (Jun proto-oncogene, AP-1 transcription factor subunit)
- ACTN4 (actinin alpha 4)
- PRELID2 (PRELI domain containing 2)
- TPT1 (tumor protein, translationally-controlled 1)
- NECTIN2 (nectin cell adhesion molecule 2)
- FRY (FRY microtubule binding protein)
- RAD21 (RAD21 cohesin complex component)
- EGR1 (early growth response 1)
- GSN (gelsolin)
- TFRC (transferrin receptor)
- ATP1B1 (ATPase Na+/K+ transporting subunit beta 1)
- KLF10 (KLF transcription factor 10)
- MCL1 (MCL1 apoptosis regulator, BCL2 family member)
- CAPN8 (calpain 8)
- ADARB1 (adenosine deaminase RNA specific B1)
- TMSB10 (thymosin beta 10)
- CCSER1 (coiled-coil serine rich protein 1)
- EXOC4 (exocyst complex component 4)
- WASF2 (WASP family member 2)
- ACACA (acetyl-CoA carboxylase alpha)
- SQSTM1 (sequestosome 1)
- RRBP1 (ribosome binding protein 1)
- RBM39 (RNA binding motif protein 39)
- PARP4 (poly(ADP-ribose) polymerase family member 4)
- JUP (junction plakoglobin)
- PGK1 (phosphoglycerate kinase 1)
- GARS1 (glycyl-tRNA synthetase 1)
- ITPKC (inositol-trisphosphate 3-kinase C)
- ZBTB20 (zinc finger and BTB domain containing 20)
- FOS (Fos proto-oncogene, AP-1 transcription factor subunit)
- SEMA4B (semaphorin 4B)
- NF1 (neurofibromin 1)
- POF1B (POF1B actin binding protein)
- THOC2 (THO complex subunit 2)
- SDCBP (syndecan binding protein)
- CBL (Cbl proto-oncogene)
- MAML2 (mastermind like transcriptional coactivator 2)
- DGKH (diacylglycerol kinase eta)
- RNF213 (ring finger protein 213)
- LRRFIP1 (LRR binding FLII interacting protein 1)
- ZMYND8 (zinc finger MYND-type containing 8)
- IRF1 (interferon regulatory factor 1)
- PABPC1 (poly(A) binding protein cytoplasmic 1)
- MMP7 (matrix metallopeptidase 7)
- LDHA (lactate dehydrogenase A)
- PATJ (PATJ crumbs cell polarity complex component)
- NIBAN2 (niban apoptosis regulator 2)
- FARP1 (FERM, ARH/RhoGEF and pleckstrin domain protein 1)
- ASPH (aspartate beta-hydroxylase)
- CAMK2D (calcium/calmodulin dependent protein kinase II delta)
- INPP4B (inositol polyphosphate-4-phosphatase type II B)
- TM9SF3 (transmembrane 9 superfamily member 3)
- KLF3 (KLF transcription factor 3)
- NPSR1 (neuropeptide S receptor 1)
- MUC13 (mucin 13, cell surface associated)
- SLC16A3 (solute carrier family 16 member 3)
- PTK2 (protein tyrosine kinase 2)
- PTPRH (protein tyrosine phosphatase receptor type H)
- DSPP (dentin sialophosphoprotein)
- IGF1R (insulin like growth factor 1 receptor)
- PRKCA (protein kinase C alpha)
- DLG1 (discs large MAGUK scaffold protein 1)
- NUCKS1 (nuclear casein kinase and cyclin dependent kinase substrate 1)
- CAMKMT (calmodulin-lysine N-methyltransferase)
- ANKHD1 (ankyrin repeat and KH domain containing 1)
- ITGA6 (integrin subunit alpha 6)
- PLOD2 (procollagen-lysine,2-oxoglutarate 5-dioxygenase 2)
- PERP (p53 apoptosis effector related to PMP22)
- RPS21 (ribosomal protein S21)
- ITGA1 (integrin subunit alpha 1)
- ZNF207 (zinc finger protein 207)
- INTS6 (integrator complex subunit 6)
- DDIT3 (DNA damage inducible transcript 3)
- CCDC91 (coiled-coil domain containing 91)
- TRPS1 (transcriptional repressor GATA binding 1)
- SPDYA (speedy/RINGO cell cycle regulator family member A)
- PPP1R10 (protein phosphatase 1 regulatory subunit 10)
- KLF5 (KLF transcription factor 5)
- ID1 (inhibitor of DNA binding 1)
- PAN3 (poly(A) specific ribonuclease subunit PAN3)
- USP34 (ubiquitin specific peptidase 34)
- MKI67 (marker of proliferation Ki-67)
- MECOM (MDS1 and EVI1 complex locus)
- KRT19 (keratin 19)
